CPD002 MCF7 6H-acetopromazine maleate salt-10.0
Homo sapiens, Enrichr library LINCS L1000 Chem Pert

Set type: genes differentially expressed after treatment with a drug or compound
Resource: https://clue.io/

Up-regulated or higher (51):
- ACSL5 (acyl-CoA synthetase long chain family member 5)
- AKAP3 (A-kinase anchoring protein 3)
- BECN1 (beclin 1)
- CA14 (carbonic anhydrase 14)
- CDK16 (cyclin dependent kinase 16)
- CDT1 (chromatin licensing and DNA replication factor 1)
- COL8A1 (collagen type VIII alpha 1 chain)
- COPS7B (COP9 signalosome subunit 7B)
- COPS8 (COP9 signalosome subunit 8)
- CTDP1 (CTD phosphatase 1)
- CTDSP1 (CTD small phosphatase 1)
- CTNNAL1 (catenin alpha like 1)
- DHRS2 (dehydrogenase/reductase 2)
- DNPH1 (2'-deoxynucleoside 5'-phosphate N-hydrolase 1)
- DPY19L2P2 (DPY19L2 pseudogene 2)
- DSCR4 (Down syndrome critical region 4)
- DTX2 (deltex E3 ubiquitin ligase 2)
- HBS1L (HBS1 like translational GTPase)
- HLA-DRA (major histocompatibility complex, class II, DR alpha)
- ID3 (inhibitor of DNA binding 3)
- ID4 (inhibitor of DNA binding 4)
- IFNW1 (interferon omega 1)
- ITSN2 (intersectin 2)
- JMJD7 (jumonji domain containing 7)
- KDM6A (lysine demethylase 6A)
- KNOP1 (lysine rich nucleolar protein 1)
- LPAR2 (lysophosphatidic acid receptor 2)
- MAMLD1 (mastermind like domain containing 1)
- MAPK13 (mitogen-activated protein kinase 13)
- MEAK7 (MTOR associated protein MEAK7)
- NCKAP1 (NCK associated protein 1)
- NOX1 (NADPH oxidase 1)
- NPAS2 (neuronal PAS domain protein 2)
- NQO2 (N-ribosyldihydronicotinamide:quinone dehydrogenase 2)
- NRG1 (neuregulin 1)
- PIK3R4 (phosphoinositide-3-kinase regulatory subunit 4)
- PPIA (peptidylprolyl isomerase A)
- PRB1 (proline rich protein BstNI subfamily 1)
- PRX (periaxin)
- RAD54L2 (RAD54 like 2)
- RAP1GAP (RAP1 GTPase activating protein)
- RNASEH2A (ribonuclease H2 subunit A)
- RPA1 (replication protein A1)
- RPL18 (ribosomal protein L18)
- RREB1 (ras responsive element binding protein 1)
- SLC29A1 (solute carrier family 29 member 1 (Augustine blood group))
- SLC3A2 (solute carrier family 3 member 2)
- TAF6 (TATA-box binding protein associated factor 6)
- TXNRD1 (thioredoxin reductase 1)
- XBP1 (X-box binding protein 1)
- XIST (X inactive specific transcript)

Down-regulated or lower (26):
ACTL8, ALDH9A1, ALDOA, ATP2A3, ATP5PD, ATP5PO, ATP6V0C, BAHD1, BCLAF1, BMAL1, CLEC1B, CLPP, G3BP1, HAT1, ITCH, ITPR3, LYN, NFIB, NOS3, NRIP1, NRTN, PAK4, PLEKHJ1, RASA1, SLC25A13,
TAOK2
